Gene set: Neomycin-877 mg/kg in Corn Oil-Rat-Kidney-1d
Species: Rattus norvegicus
Database: Enrichr library DrugMatrix
Set type: genes differentially expressed in rat or human cells and tissues after a compound
Resource: https://ntp.niehs.nih.gov/drugmatrix/

Up-regulated or higher (336):
Tmlhe, Pmp22, Cdv3l1, Pbld1, Cyp4a8, Sparc, Mrpl15, Srsf5, Cpne3, Tomm22, Rhcg, Atp5f1a, Baz1b, Septin4, Snx3, Slc4a4, Nrep, Golga7, Acadvl, Tubb4b, Epcam, Nit1, Scamp2, Lsm5, Calm3,
Snx5, Eps8, Rrp1, Mbtps1, Tpm4, Dst, Tent4b, Mrps12, Araf, Nr1h4, Stat3, Tacr1, Palm2akap2, Casr, Pck1, Psma4, Atp5mc3, Csde1, Acadm, Cp, Ldha, Akr1a1, Eif3h, Sec23b, Taf4,
Slc25a45, Skap2, Bok, F3, Tsc22d1, Ubqln1, Arpin, Psmd4, Tmem50b, Lgals3bp, Mrfap1, Txnip, Tns1, Prss8, Hddc3, Sert1, Adipor2, Clk4, Ddx6, Pabir1, Ube2b, Ints14, Per1, Psmb7, Ivns1abp,
Kti12, Rab11a, Fbxo9, Cops4, Gnb1, Mtmr10, Rapgef5, Ddx24, Rpl18, Sc5d, Ren, Adss2, Src, Anxa5, Scn4a, Col4a5, Mmp2, Mrps24, Sft2d1, Popdc2, Wdr36, Ddc, Apoo, Cx3cl1, Igfbp5,
Cdkn2c, Rpl39, LOC302085, Shmt2, Pecr, Mat2b, Mfn2, Dmac1, H1f0, Pccb, Sod1, Plau, Gadd45a, Dio1, Slc25a30, Ugdh, Cryab, Hprt1, Ca3, C1h11orf58, Akr1b15, Tfg, Ephx2, Npm1, Bsg,
Akr7a3, Gsr, Spon1, Abhd14b, Hmga2, Eif4a1, Clybl, Pgam1, Ttc1, Egln1, Sec11a, Slc38a2, Banf1, Gfm1, Wsb2, Mrpl43, Irf2bpl, Clcnka, Ppfia4, Lamtor1, Hspa8, Atp1b1, Ssna1, Puf60, Bcap31,
Selenbp1, Ctsl, Cxcl10, Ahcy, Rmnd5a, Anapc2, Slc37a4, Tor1aip1, Scnm1, Cpt1a, Tmem50a, Rps6, Btg2, Gclc, Tjp1, Nat8f3, Odc1, Rhoc, Osgin1, Pitpnb, Etnk1, Mrps33, Acsl3, Cdc42, Kmt2b,
Glb1, Timm17a, Ndel1, Ubald1, Agxt2, Swi5, Rbm39, Hspa2, Acsl4, Il33, Trappc1, Nedd4, Selenof, Plpbp, Glod5, Maf, Mrps30, Nlgn2, Fat1, Grn, Zeb1, Mogs, Smc3, Pgap6, Hadh,
Aif1, Sostdc1, Mlycd, Cd63, Slc7a12, Dennd5a, Sf3b2, Mpc1, Ltbp4, Lrp2, Rheb, Fmo1, Slain2, Adi1, Slc29a3, Glyatl2, Acy1, Vps29, Atp6ap2, Rab29, Ywhah, LOC100125365, Mccc1, Fars2, Ndufb11,
Pum2, Cdk20, Chmp5, Tgm2, Ube2f, Tprg1l, Ppargc1a, Dcn, Tmem150a, Kcnt1, Btf3, Cav1, Glmp, Hexa, Plpp3, Furin, Adora3, Slc22a2, Tnc, Churc1, Ephx1, Mecom, Haao, Papss1, Arf4,
Vps25, Comt, Smagp, Usp5, Ciapin1, Mrps5, Emc3, Chst10, Gsta3, Lypla2, Cpd, Clcn1, Kcna2, Vdac2, St3gal6, Cd3d, Fbln5, Zfp36l1, Plpp6, Wbp2, Ppp1r1a, Id3, Mgst1, Atp6v1a, Minpp1,
Dhtkd1, Taldo1, Slc3a1, Cd74, Tpp1, Smad5, Med1, Cryz, Acsm2, Spag9, Plcg1, Lamp1, Gstt3, Pyroxd2, Nfe2l2, Ankrd46, Cxcl12, Mllt6, Atp6v1c1, Hmgn3, Commd6, Serp1, Cnppd1, Paxx, Tmem14c,
Fhl1, Cxxc5, Tspan3, Akr1b1, Gars1, Tcp1, Crtap, Spp2, Hao2, Vdac3, Gclm, Ndufs7, Cdk5, Tpd52l2, G0s2, Usp2, Inmt, Snw1, Lrpap1, Ndufb8, Grhpr, Hrg, Laptm4b, Cyp2e1, Rbbp7,
Tmem256, Gstp1, Cltrn, Tle5, Guk1, Nr2f2, Npc2, Usp21, Arfgef1, Pcbp1, Anp32e

Down-regulated or lower (264):
Ndufs2, Psat1, Ugp2, Dpp4, Pfdn5, Kifc1, Pts, Alas2, Atp13a1, Pth2r, Rpl29, Tmbim6, Bri3, Psph, Dstn, Dnttip2, Btf3l4, Plekhf1, Aldh6a1, Srsf3, Rack1, Rps11, Rab11b, Mdh2, Acta2,
Sccpdh, Gsta2, Pdcd6ip, Krt7, Sdf2l1, Dpp7, Ywhae, Nme2, Atp5pb, Ndrg1, Spp1, Perp, Ndfip1, Mtch2, Prph, Nit2, Cltc, Rpl10, Nptn, Apcs, Rps10, Cstb, Dusp11, Hdac6, Atp5po,
Selenop, Ndufa10l1, Mrpl17, Chchd3, Slc6a8, Psmb4, Anpep, Hcfc1r1, Cops9, Cox7b, Itgb1, Adhfe1, Cmpk1, Tollip, Rpl23, Bach1, Rab11fip3, Washc3, Amfr, Aadat, Nherf1, Luc7l2, Mrpl28, Hmgb1, Phb2,
Fibp, Tmed10, Gk, Pc, Ezr, Clta, Ppp1cb, Atp5mc1, Cycs, Ankrd13c, Umod, Ybx3, Ldhal1, Acss2, Cyb5a, Bnip3l, Rab5if, Ybx1, Mxd4, Slc22a12, Gpc4, Ppp1r36, Sult1c2a, Stard10, Hsd11b2,
Prdx1, Sephs1, Ndufb7, Uso1, Eef1g, Ubxn6, Tsen34, Rps3a, Cct2, Prdx2, Snapin, Retsat, Fh, Lactb2, Kdelr1, Rpl6, Acp5, Defb1, Rps15, Fxyd2, Chpt1, Slco1a1, Fbxw5, Myh9, Ncbp1,
Ewsr1, Vegfa, Rpl21, Papss2, Cdc50a, Fah, Slc25a10, Fbxo22, Mpst, Echdc2, Eef2, P4hb, Smco4, Pfdn1, Gatad1, Tfrc, LOC103690178, C5h1orf210, Calb1, Mrps28, Glrx3, Ces1c, G6pc1, Rpsa, Uqcrh,
Xylb, Sesn1, Gpm6a, Bckdhb, Itm2c, Ndufa3, Stmp1, Cox5a, Snrpel1, Sorbs1, Timm23, Rps17, Arf5, Slc6a18, Ube2r2, Rpl35a, Hypk, Krcc1, Uqcc2, Cela1, S100a16, Ran, Rpl32, Slc19a1, Prodh2,
Eef1b2, Ciao2a, Pgrmc2, Slc25a3, Fmo3, Fam120a, Atp5f1c, Gpx3, Fahd2a, Rps7-ps20, Rfk, Sdhd, Nop10, Plac8, Kdelr2, Atp5mf, Rps8, Isca1, Slc38a3, Ninj1, Hoga1, Lamtor2, Lypla1, Acadl, Creg1,
Tmem183a, Fmc1, Rps19, Cmbl, Igfbp3, Fbp1, Immt, Park7, Etfb, Fth1, Eci3, Naxd, RGD1565157, Mrps7, Gldc, Mtx2, Fam20c, Aspg, Tgoln2, Ndufs6, Plekhb2, Arl2bp, Acads, Tnfsf12, Nudt4,
Mrps35, Txndc12, Tarbp2, Upb1, Abcb10, Id2, Iah1, Slc22a18, Lyz2, Ldhb, Egf, Gamt, Tomm20, Zfp638, LOC690109, Tmed2, Tpt1, Adra1b, Hsbp1, Zfp469, Selenoh, Son, Crat, Tprkb, Ethe1,
Ccng1, Prpf4b, Pnp, Idh3g, Prxl2b, Acyp1, Dohh, Rpl13a, Mrpl53, Rbp1, Rtl8a, Sypl1, Nedd8, Cisd1
